Set: nr2c2_20864514_liver_1yo_lof_mouse_gpl4134_gse21903
Species: Mus musculus (genes given as human orthologs)
Database: Harmonizome dataset GEO Signatures of Differentially Expressed Genes for Transcription Factor Perturbations
Study: GSE21903
Link: http://www.ncbi.nlm.nih.gov/geo/query/acc.cgi?acc=GSE21903
Set type: transcription factor perturbation
Association: gene-transcription factor associations by differential expression of gene following perturbation of transcription factor
Measurement: gene expression by microarray

Increased expression (704):
CDK7, AXIN1, SLC15A3, ABHD8, DCC, TMEM254, SLC10A2, WNT8A, TBL2, MCTS2, COL2A1, IFNA14, RPTOR, SMAD1, MXD4, SEL1L3, GFPT2, AMIGO1, CYFIP1, PLXNB1, VDAC3, RPN2, TRIM61, RIPK4, RPL3L,
ZNF562, MGST3, TAMALIN, RNF146, LILRA1, XRCC3, CACNA1D, RRN3P3, LPAR3, COPG1, TRNAU1AP, ADH4, LRRTM3, SSX2IP, NMNAT1, SPATA2L, NRP1, ICA1, MAP4K4, TMOD3, KNG1, ARHGEF17, SRSF5, ALKBH4, CAMSAP2,
MARK2, BRAT1, DNAJB5, KLHDC10, CEACAM19, ERGIC2, PDE2A, NHSL3, HDGFL3, SESTD1, CCL5, PURA, CTRC, RNF207, ME1, ST6GAL2, ATP1B2, SNX6, TM4SF19, TPST1, OR10S1, LIPA, ADCY4, MARVELD3, METTL25B,
CNTRL, DPYSL4, MAFK, KLHL30, DNAJA3, THUMPD2, LOC401317, CYP46A1, TMEM242, ANXA7, CR1L, PARG, ZDHHC2, SPZ1, LIMS1, TTC13, SRCIN1, TTF1, ATP2A2, FGD6, SLC15A2, SIRT3, RASA1, TGFBI, ATP6V0D1,
CDT1, TNRC6B, PNMA8B, IFI16, PPT1, PALLD, PTS, DNAPTP3, VANGL1, BAAT, NDC1, SMARCD1, RIC8B, AHI1, DGCR8, MAN1A1, MCF2L, MYOZ2, ZNF626, TMEM41B, IDI2, TNIP2, APMAP, EIF4A2, RPL4,
JUN, TGFB3, VWA3A, RPL15, LARP1B, PLAC1, OGA, MAP4K2, LENG8, TIPE2, GALT, EXOC5, RBM12, CENPE, MCM4, DFFA, STX6, OR4L1, CDC25B, PTPRN, MXD1, KIF15, UBXN1, SPEG, TSLIG1,
PPP3CC, ZNF782, FUBP1, TTF2, SNCG, MAP3K20, EVC, ZNF329, TBX2, SFTPB, ZNF354B, DNAJA2, MTUS1, PDE6G, LRP10, AP1B1, DUOX1, RANBP9, PPID, MYCBPAP, GRID1, CCPG1, GRAMD4, DNAJA1, TIMCC,
ACO1, MAPK1, SF3B1, RTN4, JAM3, GORAB, DRG1, PABPC1, BHMT, SRF, JDP2, MRPL17, MBNL2, TP53TG5, PRR14, PIH1D2, MMP12, C1R, ADCY2, SNTB2, STRN4, TRUB2, ID4, TMEM116, EPS15,
PLEKHM1P1, SKIC3, SLC22A11, RAB11FIP4, MIDEAS, SKA1, CLCN5, MCU, DNM1, GK, IFNGR1, EZR, CXXC5, APRT, FZD9, LAMA1, BRWD1, RNF24, RAB12, LIG1, DNAJC28, SCARF1, COQ8B, RBBP8, TAGLN,
GRPEL2, ZNF404, GLYATL2, DCT, SPICE1, VPS11, ABCD1, CIAO2B, RAI1, HSP90B1, CNGA1, APH1B, SMIM7, PPP2R5A, ACADSB, SLC24A3, AXIN2, SERP1, PINX1, IGSF8, EBAG9, TOLLIP, DDC, LOC100132014, TMPRSS11A,
XPO6, SLC7A3, TMEM70, ARC, B3GAT2, ADAM17, APBB2, ZFP57, EPB41L3, ERC1, SHISA5, ELAVL1, SLC12A7, ADAD2, SLC4A9, IGSF1, ZMYM1, CLIC6, CPN1, SETD4, KRT27, RABGEF1, TP53I11, SMARCC1, HPS3,
GSE1, TIRAP, DOK4, ZMYM4, C1orf105, ANTKMT, FBXO25, SLC44A2, FN1, MAPK8IP3, BCAP31, BNC2, PTK2B, FOXA1, GABRA3, INPP4B, KRT16, KPNA6, RBM33, PDXK, LTB4R2, PROK2, MRFAP1, CELF5, FAM180A,
PDPN, NOP58, ERCC6L2, TUFM, DMTF1, USP15, CRACDL, PUS1, MRPL1, WDHD1, IER2, PPP1R9B, CYP2C8, HNRNPA1, AOC3, DENND11, RASSF4, NDUFAF4, TYRP1, PLEKHB2, POLE4, NPTN, COL21A1, AHCYL1, PIGQ,
PBRM1, CHCHD6, PCDH15, FYTTD1, NCOA6, MSL1, ARHGDIG, NPDC1, CDYL2, CBX5, NUP214, ARPC5, LRP11, PRRC2C, CCDC148-AS1, NUDT19, CBLL2, AVP, MED20, ATP8A1, PPARGC1A, MRPL16, NME1-NME2, ARHGEF2, CHCHD1,
AKAP12, GSTK1, CCM2, IGF2, UBA3, CBS, MAPK7, POU3F3, GRIK2, NSA2, TOMM20, TLCD3A, FBLIM1, NDUFAF5, SPINT2, GALNT3, TADA1, SVIL, GNB5, SERPINA3, SALL3, PDCD1, PEX16, PISD, OR51L1,
CYP3A7, TNIK, LDLR, YIPF3, PPP4R3A, EHD2, HMOX2, DHRS9, C8G, ZNF397, BCOR, SUDS3, ZSWIM6, PHPT1, BBS9, TRAPPC1, KLC3, ZNF814, KCNAB1, C14orf132, GUK1, CYP3A5, TIMM50, MAIP1, TACSTD2,
SCOC, IL15, PFKP, BCLAF1, FAM107B, CDCP1, GJD3, TFEC, KCTD2, BIRC7, GBX2, MOCS1, DPM2, HPGD, PMPCB, EPCAM, CPVL, PAFAH1B1, NEO1, FAM170B, B4GALNT1, ALDOA, TSPAN2, FBXO4, CTNNAL1,
RETSAT, ATAD3B, EIF4B, EFCAB6, EEF1D, DOCK4, RBM25, SLC22A25, SRGAP3, IDI1, EXOSC2, SCN9A, SLC15A1, MS4A1, CHID1, GSR, KAZN, HIPK1, PDIA6, KCTD5, ERLIN1, EXO5, C18ORF21, PBXIP1, GCC1,
CYP27B1, SLURP1, RBM27, C11orf68, PPL, C1GALT1C1, TARP, PHF14, RPS28, FAM13C, PRKACA, YBX3, SSH3, RAB11A, NR2F6, RRH, SURF6, NDUFA8, ARSJ, ARHGAP21, PDE7A, FBLN1, SERPINB2, HNRNPR, PDAP1,
SCGB1A1, PHKA1, CATSPERE, SCAPER, MMP25, MDFIC, P2RX2, BCAR3, PPP1R12B, TTC31, CHIA, TPR, ACTN3, HGF, TXLNGY, GGH, ULK4, TRAF1, SNRNP200, KIAA1549, PRSS42P, ENTPD5, HDLBP, FNBP1, HAPLN3,
ANKIB1, ELP3, SH3PXD2B, FCGR2B, FAM107A, HHEX, EYA1, KLHL42, CISD1, LINC01599, PAWR, CCDC40, FRA10AC1, RNASEH2C, LOC284561, PAX8, INSR, ZMIZ2, SHPRH, MAST1, PSMD8, ACOX2, COL6A2, LOC388882, IL22,
GRIN2A, NPVF, TRMT10C, SKI, PUF60, CD3G, POFUT3, IGSF11, SSX2, SLC19A3, LCN2, PRR7, TCF20, NDRG2, SGMS1, PTPN1, PRDX6, MCTP1, TPD52, NOLC1, MAML2, AGR2, PCNA, MSANTD2, MTERF1,
ECH1, AZGP1, STIP1, NUP155, CYB5R1, TEAD1, GCAT, SH2B1, RNASE4, RSAD2, BAZ1B, MEGF10, NGB, SCAMP1, TRIB2, ROCK1, ANXA3, SEC14L1, CCND2, CPZ, ZNF76, CYP2B6, RAB7B, KCNJ15, MKI67,
TMEM185A, UBE2D3, RSPH9, CEP44, CRISP1, AKAP8L, CPLX1, INTS13, SPOCD1, ITPA, GAPDH, SPIRE1, SLC2A9, CRHBP, UQCC2, TMED8, BMP2K, TRAM2, HOXA1, HSPB3, PTCH1, SCRT2, PTPMT1, IBTK, IFT54,
TBC1D20, VPS13B, CHD6, ESYT2, RPS9, DAXX, FKSG29, RPS15A, MCMBP, CERK, SIGMAR1, SLC36A1, TMEM230, ATP13A4, TACR2, ANKS1B, CHST12, HEXIM1, MSR1, UBP1, CATSPERZ, LOC388210, CDK5RAP1, HIC1, UQCR11,
RPL5, HAND1, RTTN, UNGP2, KRT86, COX14, PLCH1, RAB43, KLF6, ZNF880, IHH, DHRSX, MRPL57, TAX1BP1, E2F1, KLF3, YTHDF3, FOXE1, NRXN1, RRAGD, MTMR6, WDR75, AK3, FBXO11, F2RL2,
TMLHE, FLT4, DAPK1, TICRR, CCT5, ZNF80, TGFBR2, CEP128, DGKB, ABCC2, DHRS4L2, FCRLA, ZNF592, STEAP4, UGGT1, GPAA1, RNF7, FBXO34, SNX3, POLD3, MPV17L2, MARCKS, SMARCA1, ESRRB, CCDC126,
ADO, EIF5A, TTLL6, SEMA4C, PCNT, PI4K2B, SPATA24, NTSR2, CREBBP, WBP11, DENND2A, EML5, SUPT16H, MBTD1, NDUFS2, IL1RAP, CORO1B, MZT1, SMIM15, OXLD1, CEP97, B3GNT1, CTNNA1, FNTB, USP1,
DGAT1, GALNT10, CD4, GPSM1

Decreased expression (612):
SIRT2, BLTP3A, E4F1, RAPGEF5, NUP88, AMBP, VSTM5, TPM2, STX5, PPARG, OR12D3, SEC24C, ERCC5, PIMREG, GEMIN4, JRK, MAGEB5, PHKB, MEOX2, XPO4, SINHCAF, STX1A, EXOSC8, LOC145678, MYCN,
RPL39, BOD1L1, PSMD6, TRPC7, NFATC2IP, PORCN, SLC6A17, RBMY1A1, AMHR2, FBXL14, RAPGEF2, GLDC, ALDH3A2, CPQ, PIK3R3, DDX50, MIGA2, BMX, SNRPE, PFN2, CNPY3, ERMP1, CASP1, UBA52, ZNF217,
H2AZ1, MBD6, ISY1, CGN, KPNA7, PSMF1, IFNAR1, ZNF641, HNRNPU, CUL9, ARL6, AMOTL1, PLPP2, PRRC1, WASHC2C, HSPBP1, CFL2, DCP1A, CHRD, SATB2, SOX18, PDE4D, ANXA8, SH3GL2, TBC1D10A,
ZNF644, UBXN10, MRPL52, ADM2, VNN3P, PRKCSH, CDC27, TWIST1, CIMIP2C, INSL6, MXRA7, ZSWIM2, LRRC39, ZNF593, NSUN2, ACOT11, MRTFA, SLC46A1, MYL4, MOGAT1, UBE2Q2, CPAP, GPX5, FOLH1, ACTB,
LOC100129138, CALML4, BTBD10, CBL, INTS1, NTRK1, PRPSAP2, GRIN3B, ABCB10, ATP8B3, HSF2, MRE11, NFKB2, ATP13A1, PLIN2, NUP205, EIF4E2, HCFC1R1, TNFRSF11B, AGTR2, GSTP1, GPRIN3, TM9SF4, EIF2AK4, TGIF1,
NELFA, EIF4EBP2, AP1AR, LOX, SLIRP-OT1, BOD1, NNT, VWA5A, CNST, SNORA62, ZDHHC3, SFRP4, METTL16, ARMC7, DYRK3, MS4A7, IL10, RXRG, H2BC1, SPRY4, PHGDH, CCDC28A, PRIMA1, LEPROTL1, COL1A1,
IRF2, PTX3, EPS8L1, OR56B1, SRSF1, LINGO1, TMEM98, MYNN, ZC3H7A, DEPTOR, PLCD1, IL17RD, DCTN4, VEGFB, PITPNC1, CRKL, FH, LHFPL2, ERBB2, TRIB1, ASPNAT, CFL1, RPS6KA2, RANBP3, HTRA1,
GIT2, ZNF862, COPS7A, YWHAE, LOC202025, GRID2IP, SRD5A2, PRDM1, CLEC2L, ZKSCAN4, SWAP70, PSENEN, GCK, SACS, CNNM1, KIF5C, MND1, NLE1, HPRT1, LEF1, SREBF1, MYF6, DSTYK, GHDC, CCDC71,
WDR45B, SEC22B, CHUK, RPE65, TEX101, EMC3, SACK1F, PTPRH, VPS35, KDELR3, CHGB, AADAT, ACOT13, CRTAM, EIF4A1, PAK2, TPM1, MSANTD4, IGFLR1, ITGB2, NR1D2, PRSS3, THAP2, GRK3, LRRC52,
SFXN5, NIPA1, KLHL27, COL5A3, IFIT2, PSAT1, TXNDC17, SEC24B, ADCY1, NUP107, ZNF343, TECTB, C1QTNF4, SMAD9, C17orf58, TEFM, ALOX15, LIFR, SH3GL3, RPL39L, ARHGAP12, TBX5, GPRASP3, NPY4R, MICU2,
HADH, AFG3L2, SLC7A13, CCDC93, SPACA1, PSMB9, PRB4, MTMR9, ECM1, AMDHD1, PARVG, COX6B2, SULF2, UBOX5, MLH1, PTPN6, MTNR1B, FBN1, HPD, NDUFS8, TXN, OR4A5, TGFB1, FANCC, BOP1,
APC2, MAGEB3, NAXD, TOX3, HLA-DQA2, KRT75, NT5E, GHR, BRI3BP, TRPC4AP, ADGRG3, AMOT, ABCD3, KPNA1, CCNB1, TECTA, PBX3, CCS, CKB, OR1L3, DAP, DNAJC24, EDF1, ROMO1, TANGO6,
ELOB, ACAA1, ARPC1A, LFNG, ENTPD2, SAXO2, SCO2, ETV3, U2SURP, IER3, DHRS3, GLB1L, TYW5, HCRT, TNFRSF13C, LOXL2, ANKS3, LOC100505870, TLN2, MACROD1, SCRIB, ZNF250, MASP1, DENND10, PAX9,
DNAAF9, AIFM2, ADH1B, LCMT1, KMO, THOC5, AVPR1A, COL6A5, SACK1A, ASB8, ACSS2, FBXO38, RIT1, HIF1A, SESN3, ABCC10, DDX59, NR3C2, BTBD1, TMCC3, NOX3, ASH1L, NOB1, KTN1, GLUL,
C14orf39, SLC6A6, SAV1, BTN2A3P, UOX, ADAM22, COL27A1, IL17RC, HMBS, UNC5A, TMCC2, ITGA5, TRAF6, SNAP25, SQOR, AP1M2, TANGO2, GTSF1, EGFR, NUP50, THAP4, NDFIP2, MAP3K13, PPP2CB, PROSER2,
TSPAN14, ERVW-4, CDK6, CAPG, SNORA28, SLC35E3, LIN7B, MAP3K11, SNAPC5, ACOT7, MEIS2, TCEA3, CD53, SLC24A1, UBN1, RPL10, SH3KBP1, RPL32, CISD2, LGI3, KANK1, BCL7C, ORC3, LAMTOR1, LSR,
FCER1A, PCK2, CELP, AAMDC, SDHC, SMO, PIK3C2G, NFATC1, SLC7A8, PRKCA, SNX24, AMMECR1L, LMNB2, RAE1, SRL, PVT1, ARHGAP8, SHANK3, PRH1, RPL7A, IP6K1, GPD1, FOXN3, ANKRD50, BRAP,
GATA1, RPS8, FGF10, STPG1, EWSAT1, FLYWCH1, PPP1R15A, SERINC2, BCCIP, CXCR4, TCTN2, P2RX4, LORICRIN, SMN1, MCL1, ZFR, EMBP1, MARVELD2, GTSE1, FRY, ITGA2, SMURF2, WT1, S1PR3, USP25,
NUDCD2, CTHRC1, TSG101, DCAF1, TAGLN3, MPP7, FIGNL1, ZBTB8A, DMBX1, ZFP36L2, GPSM3, ZNF324, RTKN, HMGA2, CHKA, DNM2, PEBP1, ELK3, KIAA0232, HSBP1, NSG2, DAZAP2, TSTD2, SLC18A1, AUTS2,
TNFRSF19, MPP2, GOT2, RPL8, CDH1, PLA2G12A, TNFRSF14, EXOC6B, TTC3, URM1, CSNK1E, PPM1B, F2R, PAN3, NDUFAF7, CARD11, DSCR8, TTC9, LANCL2, CENPH, MCHR2, IL1A, ADGRV1, CHAF1B, BLTP3B,
CAV2, ZFYVE26, PSMB5, GPAT2, PKDCC, PDE9A, SLC66A3, PGRMC2, DOCK1, SMARCAL1, XCL1, ACO2, PEA15, ATP6V1B2, GTF3C6, GIMAP6, FTL, MDGA2, EPM2AIP1, TAF4B, SNORD10, MYO15A, SYTL4, HOXD4, CHD7,
TFF3, PRKD3, RER1, SHPK, EML1, LAMB3, RAB3D, CAMSAP1, ELMOD1, WASF2, SLC22A13, CUZD1, ORC5, QSOX1, PIP5K1C, EMC1, DYNLT5, NAT2, TMTC4, TMEM190, DNAJC7, RESP18, FKBP15, RAB30, FCGR1A,
PHOSPHO1, NAA16, MAP1B, EPHA7, ACSM3, GDI1, SLC40A1, FGF16, LDLRAD4, CREB3, COL11A2, NR3C1, GAS5, RELA, SALL4, SACK1D, EML2, GRIA4, COPA, KCTD9, PANK4, CORO7, H2AC12, TLR4, MBP,
PPP2R2C, TMEM68, CRHR2, ZNF649, ALDH16A1, RNASE2, SS18, VIL1, LAT, GFRA3, CATSPERT, CARHSP1, ST3GAL5, NOS2, LOC401002, ERICH3, CDC14B, RNF5, GSTO1, NIT1, NAGPA, TMX1, MRPS15, UBE3B, GRIK1,
ARHGAP10, YIPF5, ARL4D, DHX57, ARMCX4, CEPT1, ENPP6, GPM6B, RSPO3, DNAJC14, ELMO3, SH3BP5L
